CPC008 A549 6H-ncgc00182327-02-10.0
Homo sapiens, Enrichr library LINCS L1000 Chem Pert

Set type: genes differentially expressed after treatment with a drug or compound
Resource: https://clue.io/

Up-regulated or higher (62):
- SMC3 (structural maintenance of chromosomes 3)
- OPLAH (5-oxoprolinase, ATP-hydrolysing)
- DPM2 (dolichyl-phosphate mannosyltransferase subunit 2, regulatory)
- ATP2A3 (ATPase sarcoplasmic/endoplasmic reticulum Ca2+ transporting 3)
- BRD3OS (BRD3 opposite strand)
- TCF12 (transcription factor 12)
- MARS1 (methionyl-tRNA synthetase 1)
- H2AC11 (H2A clustered histone 11)
- KLK3 (kallikrein related peptidase 3)
- CXCR5 (C-X-C motif chemokine receptor 5)
- PATJ (PATJ crumbs cell polarity complex component)
- ITPK1 (inositol-tetrakisphosphate 1-kinase)
- DLD (dihydrolipoamide dehydrogenase)
- NRXN2 (neurexin 2)
- NOS3 (nitric oxide synthase 3)
- TAF6 (TATA-box binding protein associated factor 6)
- ITGA2B (integrin subunit alpha 2b)
- TBC1D1 (TBC1 domain family member 1)
- ACAA2 (acetyl-CoA acyltransferase 2)
- C5 (complement C5)
- ITGA2 (integrin subunit alpha 2)
- RNF34 (ring finger protein 34)
- IDH3B (isocitrate dehydrogenase (NAD(+)) 3 non-catalytic subunit beta)
- ATF5 (activating transcription factor 5)
- TM4SF1 (transmembrane 4 L six family member 1)
- IDUA (alpha-L-iduronidase)
- ETF1 (eukaryotic translation termination factor 1)
- SCYL3 (SCY1 like pseudokinase 3)
- NEU2 (neuraminidase 2)
- DTNA (dystrobrevin alpha)
- DNASE2 (deoxyribonuclease 2, lysosomal)
- WASHC4 (WASH complex subunit 4)
- GAPDH (glyceraldehyde-3-phosphate dehydrogenase)
- POU4F2 (POU class 4 homeobox 2)
- RRN3 (RNA polymerase I transcription factor RRN3)
- ZKSCAN5 (zinc finger with KRAB and SCAN domains 5)
- DLEC1 (DLEC1 cilia and flagella associated protein)
- NPHP4 (nephrocystin 4)
- INVS (inversin)
- RENBP (renin binding protein)
- ATP2B3 (ATPase plasma membrane Ca2+ transporting 3)
- CFH (complement factor H)
- PTPN21 (protein tyrosine phosphatase non-receptor type 21)
- CHMP3 (charged multivesicular body protein 3)
- FN1 (fibronectin 1)
- IFNGR1 (interferon gamma receptor 1)
- NPAS1 (neuronal PAS domain protein 1)
- NR4A3 (nuclear receptor subfamily 4 group A member 3)
- LHCGR (luteinizing hormone/choriogonadotropin receptor)
- KCNQ1DN (KCNQ1 downstream neighbor)
- LSM14A (LSM14A mRNA processing body assembly factor)
- NOX1 (NADPH oxidase 1)
- EHD2 (EH domain containing 2)
- ADCYAP1 (adenylate cyclase activating polypeptide 1)
- HSPA1L (heat shock protein family A (Hsp70) member 1 like)
- HSPG2 (heparan sulfate proteoglycan 2)
- AGPAT1 (1-acylglycerol-3-phosphate O-acyltransferase 1)
- C6orf62 (chromosome 6 open reading frame 62)
- EPS15 (epidermal growth factor receptor pathway substrate 15)
- SLC1A4 (solute carrier family 1 member 4)
- ITCH (itchy E3 ubiquitin protein ligase)
- HAVCR1 (hepatitis A virus cellular receptor 1)

Down-regulated or lower (75):
TMCO1 UTP25 PAPPA2 DDR1 CYP1B1 ZPBP NPBWR2 ZSCAN12 PRY PIK3R3 WASHC4 ZNF862 ZNF93 FAM149B1 PLEC BBS4 AMACR EGFR ADSL FOXO4 ZNF839 CNPPD1 PTBP2 ZNRF4 IL1B
EFCAB11 ZP2 PYY ATP6V0E1 POLR1HASP TP53BP1 LIMCH1 TRIB1 SMAD3 KAT7 DHRS9 CEP164 ABCC6 EMP1 DOCK9 GRB14 ZNHIT1 GATA3 AMDHD2 TNFRSF4 MAU2 EIF1AX ACBD3 NFKBIE CD46
IGFBP3 CAPN6 ZYX ABCC8 PPP1R17 ZNF813 CD58 IGFBP1 ANK2 COG7 ZNF84 GALR3 FLII EPAS1 APOBEC3G GPR153 ZRSR2 OXSM KHDRBS3 GAS2 ZSCAN16 CDC45 PCM1 BGN ZZEF1
